Gene list: Niclosamide (olamine)_SHP-77
Species: Homo sapiens
Database: Harmonizome dataset Tahoe Therapeutics Tahoe 100M Perturbation Atlas
Description: Niclosamide (olamine) perturbation in SHP-77 cell line (Tahoe Therapeutics)
Set type: drug perturbation
Association: gene-drug perturbation associations by differential expression of gene following drug perturbation
Measurement: gene expression by RNA-seq

Increased expression (100):
- HSP90AA1 (heat shock protein 90 alpha family class A member 1)
- HSPH1 (heat shock protein family H (Hsp110) member 1)
- DNAJB1 (DnaJ heat shock protein family (Hsp40) member B1)
- HSPA1A (heat shock protein family A (Hsp70) member 1A)
- HSPD1 (heat shock protein family D (Hsp60) member 1)
- HSP90AB1 (heat shock protein 90 alpha family class B member 1)
- HSPA8 (heat shock protein family A (Hsp70) member 8)
- PSME4 (proteasome activator subunit 4)
- MOB4 (MOB family member 4, phocein)
- HMGCS1 (3-hydroxy-3-methylglutaryl-CoA synthase 1)
- SSBP2 (single stranded DNA binding protein 2)
- HSPA5 (heat shock protein family A (Hsp70) member 5)
- ELOVL5 (ELOVL fatty acid elongase 5)
- MSMO1 (methylsterol monooxygenase 1)
- NPAS4 (neuronal PAS domain protein 4)
- SERPINH1 (serpin family H member 1)
- HNRNPA2B1 (heterogeneous nuclear ribonucleoprotein A2/B1)
- PPP1R15A (protein phosphatase 1 regulatory subunit 15A)
- ZMAT4 (zinc finger matrin-type 4)
- DNAJB6 (DnaJ heat shock protein family (Hsp40) member B6)
- PPP2R2A (protein phosphatase 2 regulatory subunit Balpha)
- GPBP1 (GC-rich promoter binding protein 1)
- APP (amyloid beta precursor protein)
- TRIO (trio Rho guanine nucleotide exchange factor)
- STIP1 (stress induced phosphoprotein 1)
- HSPB1 (heat shock protein family B (small) member 1)
- PDS5B (PDS5 cohesin associated factor B)
- CHORDC1 (cysteine and histidine rich domain containing 1)
- DHX9 (DExH-box helicase 9)
- PDIA6 (protein disulfide isomerase family A member 6)
- USPL1 (ubiquitin specific peptidase like 1)
- TBL1XR1 (TBL1X/Y related 1)
- CHD1 (chromodomain helicase DNA binding protein 1)
- HUWE1 (HECT, UBA and WWE domain containing E3 ubiquitin protein ligase 1)
- BCLAF1 (BCL2 associated transcription factor 1)
- DYRK1A (dual specificity tyrosine phosphorylation regulated kinase 1A)
- JAM3 (junctional adhesion molecule 3)
- HSPE1-MOB4 (HSPE1-MOB4 readthrough)
- WAC (WW domain containing adaptor with coiled-coil)
- HSPA1B (heat shock protein family A (Hsp70) member 1B)
- TSPYL2 (TSPY like 2)
- HSPE1 (heat shock protein family E (Hsp10) member 1)
- CTNNA1 (catenin alpha 1)
- FMNL2 (formin like 2)
- AKAP13 (A-kinase anchoring protein 13)
- FXR1 (FMR1 autosomal homolog 1)
- OSBPL9 (oxysterol binding protein like 9)
- ACSL3 (acyl-CoA synthetase long chain family member 3)
- SREBF2 (sterol regulatory element binding transcription factor 2)
- XPO1 (exportin 1)
- FNDC3B (fibronectin type III domain containing 3B)
- WDR43 (WD repeat domain 43)
- TRA2A (transformer 2 alpha homolog)
- DNAJC1 (DnaJ heat shock protein family (Hsp40) member C1)
- PUM2 (pumilio RNA binding family member 2)
- PRPF8 (pre-mRNA processing factor 8)
- SQSTM1 (sequestosome 1)
- DNAJC3 (DnaJ heat shock protein family (Hsp40) member C3)
- RPS6KA3 (ribosomal protein S6 kinase A3)
- PUM1 (pumilio RNA binding family member 1)
- TSC22D2 (TSC22 domain family member 2)
- ABCB1 (ATP binding cassette subfamily B member 1)
- QKI (QKI, KH domain containing RNA binding)
- SPOCK1 (SPARC (osteonectin), cwcv and kazal like domains proteoglycan 1)
- MED13L (mediator complex subunit 13L)
- NCKAP1 (NCK associated protein 1)
- PTK2 (protein tyrosine kinase 2)
- BAIAP2 (BAR/IMD domain containing adaptor protein 2)
- NUP58 (nucleoporin 58)
- ATP2A2 (ATPase sarcoplasmic/endoplasmic reticulum Ca2+ transporting 2)
- CCNL1 (cyclin L1)
- TRA2B (transformer 2 beta homolog)
- ADAM9 (ADAM metallopeptidase domain 9)
- DHX15 (DEAH-box helicase 15)
- IARS1 (isoleucyl-tRNA synthetase 1)
- MARCHF6 (membrane associated ring-CH-type finger 6)
- MSN (moesin)
- SNAP25 (synaptosome associated protein 25)
- RSRC2 (arginine and serine rich coiled-coil 2)
- SPTBN1 (spectrin beta, non-erythrocytic 1)
- BRD2 (bromodomain containing 2)
- COPA (coat protein complex I subunit alpha)
- CNOT1 (CCR4-NOT transcription complex subunit 1)
- AZIN1 (antizyme inhibitor 1)
- TPM3 (tropomyosin 3)
- RAD23B (RAD23 nucleotide excision repair protein B)
- SFPQ (splicing factor proline and glutamine rich)
- CHKA (choline kinase alpha)
- YWHAZ (tyrosine 3-monooxygenase/tryptophan 5-monooxygenase activation protein zeta)
- EEF2 (eukaryotic translation elongation factor 2)
- CAMTA1 (calmodulin binding transcription activator 1)
- YWHAQ (tyrosine 3-monooxygenase/tryptophan 5-monooxygenase activation protein theta)
- HSPA4 (heat shock protein family A (Hsp70) member 4)
- FOS (Fos proto-oncogene, AP-1 transcription factor subunit)
- UBC (ubiquitin C)
- SNX9 (sorting nexin 9)
- KHDRBS3 (KH RNA binding domain containing, signal transduction associated 3)
- TTC19 (tetratricopeptide repeat domain 19)
- UAP1 (UDP-N-acetylglucosamine pyrophosphorylase 1)
- PPP6R3 (protein phosphatase 6 regulatory subunit 3)

Decreased expression (100):
PDE10A GRIK1 PTMA RIMS2 TENM1 ADARB2 NALF1 CALCA MT2A GAPDH ENO1 SLC7A2 FTL RPS3 SASH1 SNTG1 IFI6 RPS21 STAT1 SMYD3 NCKAP5 RPS8 SGIP1 RPL26 CNKSR3
MDGA2 PCSK1 ADGRL2 S100A9 FGF14 RNF213 PDE4B RPS6 RPL37A NRG1 RIT2 PDE4D PITPNM2 RPL8 RPLP1 PITPNC1 CENPF ZBTB20 KCND2 TMSB10 ARB2A RPS19 RPL11 SYT1 RPL23
STXBP5 ISG15 RPS16 RPS27A ATP5F1E RAD51B ZNF292 RPL38 RPL12 RPS29 PEX5L PTCHD4 RPL37 RPL19 IGF1R RPS27 TSHZ2 VGF ROBO1 NIPSNAP2 UQCRB EIF2AK2 RPL31 RPS25 RPL36
WWOX MYCBP2 PLCB1 IGFBP2 NOVA1 RPL32 KIF26B EFNA5 NKAIN2 RPS17 RPL35 KIAA0825 FOXP1 RPL36AL RPLP2 RPH3AL TXNRD1 FAAH2 CNTNAP2 RPL30 PSMA7 CAMK1D COX4I1 RACK1 ACTG1
